Gene list: AE-19-BK71_0.01uM
Species: Homo sapiens
Database: Harmonizome dataset NIBR DRUG-seq U2OS MoA Box Gene Expression Profiles
Description: Dose=0.01uM, Hoe 33342, BCL2L1 gene inhibitor targeting BCL2L1 (Novartis, 1464)
Link: https://pubchem.ncbi.nlm.nih.gov/compound/1464
Set type: drug perturbation
Association: gene-drug perturbation associations by differential expression of gene following drug perturbation
Measurement: gene expression by RNA-seq

Increased expression (5):
- BLVRB (biliverdin reductase B)
- RPS26 (ribosomal protein S26)
- EPN3 (epsin 3)
- ATP5MF (ATP synthase membrane subunit f)
- LGALS1 (galectin 1)

Decreased expression (3):
ZC3H15, PACS1, ZSWIM7
